# PRKAA1 knockdown 96h HCC515

Organism: Homo sapiens
Source: Enrichr library L1000 Kinase and GPCR Perturbations
Set type: genes differentially expressed after knockdown, knockout, mutation or overexpression of the named gene
Resource: https://clue.io/

Up-regulated or higher (300):
ATXN3, GIPR, EPB41L5, IL21R, IDI2-AS1, SIRT3, HSPB1, GPC1, SPEF1, USP11, CLSTN1, RERE, CENPC, SELENOF, IDUA, HTR1F, AAK1, ALDH6A1, STARD13, EPHA1, SH3GL2, H2AC18, SF3B3, ITFG2, HERC6,
AFF4, DOCK5, TBR1, NR2F6, KATNB1, MAP3K6, ARID1A, TSC22D4, SLCO2A1, PIERCE1, HLA-DMA, LOC100507009, SMR3A, PSEN1, ARL3, F8, MECP2, DUSP14, HSD17B7, RPL21, CIITA, MAP7D3, LIME1, ZSCAN16, PLA2G2E,
PRPF38B, SKI, EPHA5, IRGQ, IKBKE, IPPK, JMJD7, CEP152, MGAT4A, APC, MARCHF5, ZNF484, AZGP1P1, PARD6B, LY6G6E, IP6K1, PRICKLE3, GLP2R, PTOV1, GPR4, AGAP2, POLL, PPID, STAG2, HABP4,
ADARB2, PACSIN3, MAP3K3, CBLB, FNDC11, TNNI3K, RPL13, IRGC, AP2S1, ADAM22, FGF8, MACO1, IKBKG, TNRC6B, SCAP, CYP19A1, ACSBG1, WASF2, PPP6R3, IK, SLC25A17, GCDH, ZNF208, CACNB2, TMEM183A,
LAMP1, ACTB, PNLIP, ELAC1, GRIA3, SPIDR, IL21, SLC25A16, HSD17B3, HGC6.3, GNG3, LAT2, TPM2, WDR13, CHMP6, EBF2, VAV1, ASPSCR1, HTN3, SPA17, ESRP2, TBC1D10B, ATP11A, UBE4B, LMTK2,
QTRT1, ATP6V1D, ABHD18, MAGED2, JUND, PRPF18, DHODH, BLTP1, HTN1, CTBP2, SPACA9, NXPE4, COL4A4, NME5, TNFAIP1, ST8SIA5, RPS13, CDO1, MAEA, NOTCH1, ASIP, ANAPC2, PLA2G10, IL16, MEGF8,
HHLA2, ZNF124, MYH2, RARA, TNXB, LRRC8E, LRRC23, PYY, RUSF1, ARAF, CDS2, SREK1, TRMT44, NRG2, RNPS1, HPS6, LBX1, LOC646934, FSCN2, TRPC4, GREB1, CSRP2, KLRC4, SMG6, SOAT1,
FBXW4, UQCRC2, FHIT, LAMC3, TGFB3, SGCB, WNK1, CADM4, CTC1, POLDIP2, LGI1, GABARAPL1, SPATA2, CLPTM1, SLC38A12, ACTMAP, TAX1BP1, DUSP26, ZBP1, SHC3, FBXL5, PPP2R2B, B9D1, ARB2A, LUZP2,
PKD1P1, STXBP2, CRYGC, APC2, IGH, ELSPBP1, TCL6, HRAS, UCN, DGKQ, NKX2-5, ZSCAN2, GNAS, ACACA, RGS14, GOT2, STN1, ACSL4, GRIK1, SH2D1A, RRAGB, P3H1, TRMO, THYN1, EGLN2,
ZC3H7B, PKD2L2, KANK3, MIA2, PCDHA3, NUCB2, EIF1, MGC2752, ZNF629, APOE, CITED1, SLC10A3, MAGI2, BICRA, PCDHGA8, SLC18A3, IST1, STX18, CARS2, WDR25, UXT, RUBCN, ZNF276, RBM42, ARHGEF12,
HCG4, HRH2, SLC52A2, MARK4, ATF6B, E2F6, PRPS1, TBC1D22B, LINC00472, SAFB, ZNF8, ZNF148, AXIN1, NTRK3, XPNPEP3, AP1B1, CBY1, FOXD3, ST8SIA4, MRPS34, SARDH, SNAPC4, CROCC, XIAP, MED9,
PNPLA3, FAAH, OTUD7B, YIPF6, IDS, PSEN2, TUBBP5, GTF3C1, MEOX1, STUB1, GRTP1, EPPIN, IFT27, NOS1AP, FAM193A, FSHB, ECHDC3, SBSPON, ZNF44, ZNF780B, ELAC2, EIF3M, PSME2, SPATA1, MTRF1

Down-regulated or lower (300):
AAMP ABI2 ABL1 ACADSB ACTL6B ADGRV1 AFAP1 AGFG1 AGXT AKR1A1 ANKMY2 ANXA2 ART1 ASAP2 ASF1A B3GNT3 B4GALT6 BCL9 BEGAIN BIRC5 BMP10 BTG3 C10orf88 C3orf36 CALD1
CAPN2 CARD10 CASR CBL CBX8 CCDC68 CCND1 CCNP CD101 CD3G CD44 CDC7 CDK6 CHCHD3 CHD4 CHP2 CHRD CLEC4M CLNS1A CMKLR2 CNNM1 COA7 COL13A1 COL17A1 COPB2
CORO2A CRKL CRYBB2P1 CRYGA CRYZL1 CT55 DCAF1 DENND3 DENND6B DESI2 DGKA DICER1 DLEU2 DLX6 DNASE1L1 DNMT3L DRD4 DSCC1 DYNC1I2 DYSF E2F1 EAF2 EEF1G EIF4G2 ELMO2
EPHX2 EPYC ETV3 EXT2 FAT4 FBLN2 FBXL2 FBXO22 FKBP4 FLJ11710 FLJ20712 FNBP4 FOLR3 FRK FRY FUS FZD8 GABPB1 GABRG3 GCK GDF15 GFI1B GHITM GID4 GJA8
GLMN GNAQ GNB5 GOLM1 GPR12 GPR173 GPR39 GRIN2C GSN-AS1 GTF3C3 GTF3C5 GTPBP3 GUCY2C GZMA H2BC12 H2BC9 H3-4 H3C3 H3C8 H4C2 H4C5 HBEGF HELLS HHIPL2 HIC2
HIVEP1 HJURP HNF4G HTR1D HUNK IFNA21 IL11 ILKAP INPP5B ITGA10 JAK1 KCNA6 KCNC2 KCNC3 KCNH2 KDM1A KEL KIF21B KIR2DL1 KLHL22 KLK2 KRTAP5-9 KXD1 LIMA1 LINC00474
LINC00574 LNPEP LOC730227 LRRC36 LYZL6 MAFF MAP2K5 MAPK13 MASP2 MEAK7 MIF MIPEP MLLT10 MRPL40 MRPS18B MYBL2 MYCNOS MYOT MYT1L NABP1 NCAPH NCDN NEIL1 NETO2 NEU2
NEUROD4 NGF NKX3-1 NOL7 NR1I3 NUFIP1 ONECUT2 OR10C1 OR12D2 OR2H1 OR7E24 OTOF PAFAH2 PAGR1 PAK5 PALLD PART1 PATZ1 PCDHGA3 PEX26 PGS1 PHF10 PHLDA1 PICALM PIN1P1
PITPNA PKIA PLAT PLEKHA8P1 PLPPR1 POLR2J POPDC2 PPFIBP1 PPP2CB PPP2R5A PRKCG PRKRA PRRC2A PRRC2C PSMD14 PVRIG PWP1 PYGM PYGO1 RABL6 RAD51 RANBP1 RBCK1 RECQL4 RESF1
RFC2 RFC5 RFPL3 RGP1 RGS10 RNF113A ROBO3 RORB RPGRIP1 RPL7A RPLP0 RPLP1 RPS19 RPS21 RPS6KA4 RRM2 SAP30 SBF1 SCRG1 SEMA4G SF3B2 SGK2 SH3BP1 SHPK SKP1
SLC17A1 SLC25A20 SLC5A4 SLC66A3 SLC7A7 SLIT3 SMAGP SMCHD1 SMOX SMPD3 SNRNP40 SNX29 SOAT2 SPRYD7 SSRP1 STAG3 STK25 STX1A STX2 TAF4B TCIRG1 TEX13B TFDP3 TGFB1I1 THEMIS2
TIA1 TK1 TMEFF1 TMEM156 TMEM51 TNNI1 TOR4A TRIM16 TTPAL TTTY2 TUBB1 UBQLN3 UCK2 UMPS USP18 UTF1 VIL1 WIPF1 WNT1 ZDHHC6 ZFC3H1 ZFR2 ZNF324 ZNF609 ZYX
